Etoposide-100 mg/kg in Corn Oil-Rat-Bone marrow-3d
Rattus norvegicus, Enrichr library DrugMatrix

Set type: genes differentially expressed in rat or human cells and tissues after a compound
Resource: https://ntp.niehs.nih.gov/drugmatrix/

Up-regulated or higher (316):
Acaa2, Acta2, Aif1, Alas1, Alox5ap, Anapc5, Ankrd13a, Anpep, Anxa1, Ap1s2, Apoa1, Apoe, Arf4, Arhgap4, Arhgdib, Arl8b, Arpc1b, Arrb2, Atp5f1a, Atp5f1c, Atp6ap2, Atp6v0b, Atp6v1a, Atp6v1f, Bcap31,
Bri3, C1qa, C1qb, C1qc, C2, Ca3, Capg, Card19, Cbln2, Ccl5, Ccl6, Cct2, Cd44, Cd47, Cd53, Cd63, Cd74, Cdc42, Cdc42ep3, Cdc50a, Cdh1, Cdk19, Ceacam1, Cebpd, Cfl1,
Chmp5, Chst12, Churc1, Cib1, Clec4a, Clec4a3, Clic2, Clta, Cma1, Cnn2, Col4a1, Cotl1, Cox5a, Coxfa4l3, Cpa3, Cpne3, Cr1l, Creld2, Cstb, Ctla2a, Ctsf, Cxcl12, Cyrib, Ddx21, Ddx27,
Degs1, Dgat2, Diaph1, Dnase1l3, Dock8, Dpp7, Dstn, Dync1i2, Eef1b2, Eef1g, Ehd1, Eif3h, Eif4ebp1, Emc6, Etfb, Ethe1, Evi2a, F5, Fabp4, Farsb, Fbxl5, Fbxo9, Fcgr1a, Fcgrt, Fcna,
Fkbp11, Flna, Fmnl1, Fos, Fth1, Fuca1, G0s2, G6pd, Gabarap, Gbe1, Ggh, Glod4, Glul, Gmfg, Gpnmb, Gpsm3, Grn, Gstp1, Hck, Hexa, HIAT1, Hif1a, Hmgb1, Hmox1, Hp,
Hsbp1, Hspa5, Hspa8, Hypk, Icam2, Id1, Id2, Ifit3, Ifngr1, Il16, Il1b, Inpp5b, Itgb2, Itm2c, Kdelr2, Klf6, Lage3, Lamp1, Lamp2, Lamtor2, Lamtor4, Laptm5, Lcn2, Lcp1, Lcp2,
Ldha, Ldhal1, Lgals1, Lgals3, LOC100910973, LOC120101643, LOC366772, LOC498277, Lrg1, Lrrfip1, Lsm5, Lsp1, Lypla2, Lyz2, Macir, Manf, Map4k2, Marcks, Med10, Mgmt, Mgst1, Mif, MOBKL2B, Morc3, Mrpl17,
Mrpl45, Msrb1, Mxd4, Myadm, Myh9, Ndufa3, Ndufb5, Ndufb7, Nfe2l2, Nisch, Nkg7, Nme1, Nme2, Npc2, Nptn, Npy, Nudt4, Oas1k, Ogfrl1, Orai1, Os9, Ostf1, Papss1, Park7, Pdlim1,
Pgam1, Pglyrp1, Plbd1, Ppp1ca, Ppp1r18, Ppp2cb, Ppp3ca, Prex1, Prodh1, Prr13, Psma2, Psma6, Psmb4, Psmb9, Psme2, Ptpn11, Ptpn18, Ptpn6, Pts, Pttg1ip, Rab11a, Rab5if, Rac1, Rad23b, Ralb,
Ranbp9, Rasa3, Rassf5, Rbis, Rbm3, Rhog, Rilpl2, Rnase3, Rnasek, Rnaset2, Rnf130, Rnpep, Rpia, Rpl23, Rpl29, Rpl32, Rpl35a, Rpl6, Rps11, Rps20, Rps5, Rps8, Rsrc2, RT1-Da, RT1-DMb,
Rtl8a, Runx1, S100a9, Scp2, Sdcbp, Sdf4, Selenoh, Selenop, Septin1, Septin9, Sh3bgrl3, Skap2, Slc16a3, Slc40a1, Slco2b1, Smap2, Smpd1, Snw1, Snx2, Son, Spop, Sqor, Srgn, Ssr2, Stard7,
Stat3, Stk10, Stt3b, Syne1, Sypl1, Tagln2, Taldo1, Tes, Tgoln2, Tln1, Tmed9, Tmem176a, Tmod3, Tnfsf13, Tomm22, Tpm2, Tpsab1, Triobp, Tsc22d1, Tsc22d4, Tsen34, Txn1, Txnip, Tyrobp, Ubl3,
Ugp2, Uqcrc2, Uqcrh, Vdac2, Vim, Vps29, Vsir, Vwf, Wdr1, Wdr83os, Ybx1, Ywhah, Zfp36, Zfp36l1, Zfp36l2, Zfp638

Down-regulated or lower (284):
Abcb10, Abcb6, Abtb1, Actl6a, Acyp1, Adprs, Akt2, Alad, Alas2, Alox15, Als2cl, Anp32e, Ap2m1, Apeh, Arf5, Arl4a, Arl5c, Asns, Atad2, Atosb, Atp1b3, Atp5mc2, Atp5mc3, Banf1, Bcas2,
Bcl2l13, Bloc1s2, Bnip3l, Bola3, Bpgm, Brpf1, Bsdc1, Bst1, Btf3, Btg2, Ca2, Capn15, Carhsp1, Ccna2, Ccni, Cd36, Cd37, Cdc25b, Cdc45, Cdca8, Cdip1, Cdk1, Cdkn2c, Cdr2, Cdv3l1,
Cenpt, Ckap5, Cmpk2, Cndp1, Cnp, Cnppd1, Col1a1, Cpeb4, Creg1, Csrp1, Ctbp1, Cxxc5, Cyb561a3, Cyb5a, Ddx6, Dek, Dennd5a, Dhrs1, Dhrs11, Dlgap5, Dnajc9, Dohh, Dut, Ebf1, Eef1e1,
Eif2s1, Eif5, Emb, Exoc3l4, Fam111a, Fam117a, Fam174a, Fam76a, Fbxo7, Fcnb, Fech, Fem1b, Fn3k, Furin, Gapvd1, Gata1, Gclc, Gclm, Ghdc, Gpcpd1, Gripap1, Gss, Gsta2, Gtpbp2, Guk1,
Gypc, H1f0, H2ax, H2az2, Hal, Haus4, Hdac1, Hemgn, Hipk1, Hk1, Hmbs, Hmga2, Hmgb2, Hnrnpa1, Hnrnpm, Hopx, Hprt1, Hrg, Ibsp, Ifit1, Ifrd2, Igfbp5, Immt, Incenp, Ip6k1,
Isca1, Jchain, Kat2b, Katnbl1, Kcna2, Kcnn4, Kel, Kgd4, Khk, Kifc1, Pnp, Kmt5a, Kntc1, Lbr, Lig1, Lig4, LOC682398, Lrba, Lrwd1, Maf1, Mcm4, Med25, Memo1, Minpp1, Mki67,
Mkrn1, Mmp14, Mpp1, Mpst, Mrfap1, Mrpl28, Mrps5, Mxd3, Mybl2, Mylk2, Ncapd2, Ncaph2, Nedd4l, Nlgn2, Nnt, Nop53, Npm1, Nup210, Nxt1, Pabir1, Padi3, Pck2, Pcna, Pgap6, Phospho1,
Pik3cd, Pkib, Plac8, Plcl2, Polr2c, Popdc2, Ppp1cc, Ppp1r9b, Prc1, Prdx2, Prf1, Prg2, Prkar2a, Prph, Prps1, Psmb3, Psmc2, Psmc4, Psmd11, Psmd5, Ptp4a3, Ptpa, Puf60, Racgap1, Rack1,
Rai14, Rb1, Rbm10, Rbm8a, Rec114, Resf1, RGD1561181, RGD1564906, Rgr, Rhoc, Rmnd5a, Rnf10, Rpl10, Rpl10a, Rpl12, Rpl39, Rps10, Rps15, Rps19, Rps3a, Rsad2, S100a4, Sars1, Sec22b, Selenbp1,
Sephs1, Serf2, Serpina3m, Sert1, Setd1a, Shmt2, Sit1, Slc16a1, Slc4a1, Slc6a18, Slc7a7, Slpi, Sltm, Smad5, Smco4, Smox, Snx3, Sod1, Sparc, Srd5a3, Srsf5, Stmn1, Stmp1, Stradb, Supt16h,
Swi5, Tfrc, Tmcc2, Tmem14c, Tmem256, Tmpo, Top1, Tprg1l, Tpt1, Trak2, Trim28, Trir, Tuba1b, Tubb4b, Tubb5, Uba2, Ube2b, Ube2l6, Ube2v2, Ubl4a, Ubqln4, Ucp2, Urah, Urod, Use1,
Usp7, Vps51, Wbp2, Wdr45, Xpo7, Ybx3, Ypel3, Ypel4, Zranb3
